Organism: Homo sapiens
Source: Harmonizome dataset Tahoe Therapeutics Tahoe 100M Perturbation Atlas
Set type: drug perturbation
Association: gene-drug perturbation associations by differential expression of gene following drug perturbation
Measurement: gene expression by RNA-seq

Increased expression (100):
PTGS2 FTH1 NAMPT HIF1A CYP1B1 OSMR TMEM156 PRRC2C SMOX ITGA2 TPR PELO NRIP1 EREG IL6ST NRP1 POLR2A MCTP2 WDR26 EXT1 GPCPD1 B4GALT5 NPC1 MAP3K9 ARHGEF12
RUNX2 ITGA1 ABCA1 SOS1 CAB39 CD44 PTBP3 HOMER2 SMAD3 ZC3H12C HNRNPH1 DOCK5 ATP2B4 VMP1 ENAH RAB31 TGM2 AHR ASAP1 RNF24 DUSP5 FAM20C CTNNB1 MYH9 DDX5
TFPI KSR1 UBAP2L STK24 CTNND1 OGA TBC1D8 BOD1L1 WASL NUP58 PNN ATP11A MNAT1 CENPF SPRED1 BLZF1 CUL3 TGFBR2 RBM25 ACBD3 PTPRE TBK1 IPMK TM9SF3 NR3C1
SUCO SSH1 LCOR PRPF8 BAZ2A RB1CC1 PTPN12 SRRM2 MSN RAB3GAP2 RBM39 TXNRD1 HUWE1 FLNA MBD5 PPFIA1 SF1 DSCAM THOC2 SREBF2 UBR5 USP15 FBXO28 CEP192 OTUD7B

Decreased expression (100):
- GAPDH (glyceraldehyde-3-phosphate dehydrogenase)
- HSP90B1 (heat shock protein 90 beta family member 1)
- FN1 (fibronectin 1)
- NRG1 (neuregulin 1)
- PTMA (prothymosin alpha)
- TRIO (trio Rho guanine nucleotide exchange factor)
- TMSB10 (thymosin beta 10)
- NDRG1 (N-myc downstream regulated 1)
- ASPH (aspartate beta-hydroxylase)
- HMGA2 (high mobility group AT-hook 2)
- HSPA5 (heat shock protein family A (Hsp70) member 5)
- MRPS6 (mitochondrial ribosomal protein S6)
- KCNMA1 (potassium calcium-activated channel subfamily M alpha 1)
- S100A6 (S100 calcium binding protein A6)
- P4HB (prolyl 4-hydroxylase subunit beta)
- HILPDA (hypoxia inducible lipid droplet associated)
- VIM (vimentin)
- CANX (calnexin)
- SQSTM1 (sequestosome 1)
- GRB10 (growth factor receptor bound protein 10)
- HSP90AA1 (heat shock protein 90 alpha family class A member 1)
- STC2 (stanniocalcin 2)
- TPT1 (tumor protein, translationally-controlled 1)
- RPL26 (ribosomal protein L26)
- RACK1 (receptor for activated C kinase 1)
- HLA-B (major histocompatibility complex, class I, B)
- IFI27 (interferon alpha inducible protein 27)
- P4HA1 (prolyl 4-hydroxylase subunit alpha 1)
- FTL (ferritin light chain)
- ENO1 (enolase 1)
- RPS12 (ribosomal protein S12)
- RPL37A (ribosomal protein L37a)
- RPS6 (ribosomal protein S6)
- PKM (pyruvate kinase M1/2)
- CADM1 (cell adhesion molecule 1)
- SLC5A3 (solute carrier family 5 member 3)
- PLIN2 (perilipin 2)
- RPL31 (ribosomal protein L31)
- RPS8 (ribosomal protein S8)
- FAM13A (family with sequence similarity 13 member A)
- ERO1A (endoplasmic reticulum oxidoreductase 1 alpha)
- SFTPA2 (surfactant protein A2)
- LIMCH1 (LIM and calponin homology domains 1)
- RPS27 (ribosomal protein S27)
- PDIA3 (protein disulfide isomerase family A member 3)
- B2M (beta-2-microglobulin)
- RPS24 (ribosomal protein S24)
- INTS6 (integrator complex subunit 6)
- CALR (calreticulin)
- RPLP1 (ribosomal protein lateral stalk subunit P1)
- IGFBP3 (insulin like growth factor binding protein 3)
- S100A10 (S100 calcium binding protein A10)
- RPL35A (ribosomal protein L35a)
- ACTG1 (actin gamma 1)
- RPL12 (ribosomal protein L12)
- AEBP2 (AE binding protein 2)
- ATP1B1 (ATPase Na+/K+ transporting subunit beta 1)
- TMSB4X (thymosin beta 4 X-linked)
- RPS29 (ribosomal protein S29)
- RAI14 (retinoic acid induced 14)
- RPS19 (ribosomal protein S19)
- APBB2 (amyloid beta precursor protein binding family B member 2)
- SLC2A3 (solute carrier family 2 member 3)
- RPS20 (ribosomal protein S20)
- RPS3 (ribosomal protein S3)
- ENO2 (enolase 2)
- LMNA (lamin A/C)
- ZSWIM6 (zinc finger SWIM-type containing 6)
- RPL37 (ribosomal protein L37)
- PDIA6 (protein disulfide isomerase family A member 6)
- KCNQ5 (potassium voltage-gated channel subfamily Q member 5)
- LRRFIP1 (LRR binding FLII interacting protein 1)
- RPS25 (ribosomal protein S25)
- TXNIP (thioredoxin interacting protein)
- RPL34 (ribosomal protein L34)
- ZFP36L1 (ZFP36 like 1 zinc finger CCCH-type)
- SERPINE2 (serpin family E member 2)
- SPDYA (speedy/RINGO cell cycle regulator family member A)
- NPM1 (nucleophosmin 1)
- PDIA4 (protein disulfide isomerase family A member 4)
- RPL28 (ribosomal protein L28)
- RPS27A (ribosomal protein S27a)
- RPL23 (ribosomal protein L23)
- IFI6 (interferon alpha inducible protein 6)
- GPC6 (glypican 6)
- SEMA4A (semaphorin 4A)
- WSB1 (WD repeat and SOCS box containing 1)
- HSP90AB1 (heat shock protein 90 alpha family class B member 1)
- SOX5 (SRY-box transcription factor 5)
- RPL19 (ribosomal protein L19)
- MYOF (myoferlin)
- GNAS (GNAS complex locus)
- RPL11 (ribosomal protein L11)
- RPL38 (ribosomal protein L38)
- LRRC23 (leucine rich repeat containing 23)
- RPS5 (ribosomal protein S5)
- RBPJ (recombination signal binding protein for immunoglobulin kappa J region)
- PSD3 (pleckstrin and Sec7 domain containing 3)
- CTNNA1 (catenin alpha 1)
- ASTN2 (astrotactin 2)

Set: Entrectinib_SW 900
Entrectinib perturbation in SW 900 cell line (Tahoe Therapeutics)
